Organism: Homo sapiens
Source: Enrichr library LINCS L1000 Chem Pert
Set type: genes differentially expressed after treatment with a drug or compound
Resource: https://clue.io/

Up-regulated or higher (71):
ALG12 ALOX5AP APOA1 AQP9 ARID4B ARL4C ASPN BTF3P11 C2CD5 CALY CAPN10 CAPRIN1 CD80 CDKN1B CFAP68 CHAC1 COPS7B COPS8 CXCR5 DBP DDX18 DPF2 EAPP FAM149B1 GABPB1
GALNT10 GRM4 HACL2 HBS1L HMGA2 HNRNPUL2 HUNK HUS1 IFNGR1 IGF1R IGHM IL16 INTS9 ITGA2B ITIH4 KCNJ12 KCNK5 KCNK7 KCNMA1 KLHL26 MLN MSX1 MYCBP2 NALF2 NPRL3
NR0B1 NR0B2 PRNP PRPF18 PTPN21 PWP1 RB1 RELB SERPINA6 SOS2 SYNRG TAOK1 TBC1D1 TERF1 TJAP1 TPI1 WASHC3 WDR7 WSB1 ZNF329 ZNF821

Down-regulated or lower (24):
ADGRB3, AIMP2, ARMH3, ASGR2, B4GALT3, BBX, CASP10, CEP135, DFFB, DOK4, F11R, GDI2, GH1, HADHA, IGHM, MAN2B1, PRKACA, RAB11FIP2, RFX1, SLC29A1, SLC30A10, SLC38A6, SNAPC3, SRGN

Set: CPC019 HCC515 6H-BRD-K19196783-10.0
